Gene set: Cingulate (Pvalb+) Interneurons, Cingulate (Layer 5) And Somatosensory (Layer 5) Pyramidal Neuron Gene Module PMID19638972
Species: Homo sapiens
Database: Enrichr library HDSigDB Human 2021
Study: PMID:19638972
Set type: gene signatures collected for Huntington's disease research
Resource: https://www.hdinhd.org/

Genes (312):
VDAC1, MAPK9, STX12, PGAM1, ZNF260, SEPTIN4, LRRC49, ASAP1, WEE1, NDFIP1, ARL6IP1, AIFM1, UBE2M, PPM1M, SFPQ, ALAD, GFM1, LIAS, GOT1, HSPA9, NR4A2, PTTG2, ADAM9, MTCH2, KCNN1,
NIPSNAP2, ERRFI1, SCN8A, IMMT, MITF, MRPL18, SHARPIN, DCK, BTG2, SEPTIN6, ACTR1B, TMED7-TICAM2, MRPL42, ATP6V1C1, CARS1, PGAP4, USP33, TP53INP2, ELOVL1, MARCKS, RTN3, DDX3Y, BPNT2, MIA2, RNF128,
DYNLT3, ABCC5, ANAPC11, IVNS1ABP, ARMCX3, GPCPD1, RAD21, NKIRAS1, HNRNPA3, VAV3, YWHAG, SPRY2, CDH4, NDUFAB1, RNF115, PTTG3P, MAPRE3, SELENOF, CTNNA2, ADK, GSN, CYB5R4, SOSTDC1, KCNAB2, MRPL44,
HDAC1, HIGD1A, RASAL2, DHRS1, FAM234B, ATG5, TPGS1, BEX4, BTF3L4, TRIP11, SYP, UBE2D3, RETREG1, MAN2C1, GALNT11, AIG1, MFSD6, UBL3, SMPDL3A, LYPLA1, KCNA1, PSME4, PGAM4, SDHD, CAPZB,
TUBB3, SULF2, PURA, PNO1, CCSER2, UBA3, QDPR, CTAGE1, RAB3A, GNAI2, RAP1GDS1, PHTF1, SPG7, DLST, SLC25A46, CTAGE15, SBNO1, LRPPRC, WDR6, BEX2, ELOVL4, LEPROTL1, RAB11A, CTSB, IGFBP4,
RAF1, TNPO3, MANSC1, PNKD, TTC39B, SAE1, TMED7, GAPDH, PTTG1, SPARCL1, RARB, COPS2, ANXA6, LONP2, CHCHD3, PURB, UAP1, FKBP2, TANGO2, TRAPPC4, DDX3X, NR2F2, MAP1B, RABGGTB, HSPA4L,
XIAP, UQCRC2, BEX1, STRN3, EVI5, CMC2, FUT9, GDI2, SUZ12, LRPAP1, BIRC8, SDHC, CTSZ, ABCB7, ALAS1, CLYBL, NR2F1, PLVAP, SEL1L3, DHRS7, PHYH, MRPL15, IK, LSM1, MAPRE2,
PRELID3B, BCAS2, ATF2, TFRC, OGFRL1, SCN3B, UBE2D1, TIMM17A, CTAGE9, PDE4A, TCF25, CTAGE4, TOMM20, DOCK9, NDUFS1, ARL16, TDP2, SMU1, PRKAR1A, PDCD10, CORO2B, TLE5, EIF4G2, NAP1L3, MPC1,
NDUFAF4, GOLPH3, ACAD11, ISCA1, TMEM184C, UQCRFS1, AHCYL1, RAMP2, KIF5B, USP45, E4F1, RAB6C, COA7, SEMA7A, HMGCS1, PNCK, SENP6, HSPA1B, ELAVL4, USP8, CCDC106, TFCP2, ATP2A2, PANK3, ETFDH,
ETFRF1, NDFIP2, SACS, TUBGCP5, INSIG2, INA, JAK1, PCNX4, HS6ST1, PSMB7, TPM1, CTAGE6, MRPL24, ROCK2, IARS1, IDH3A, FBXO9, ATAD1, STRBP, MARCKSL1, CMPK1, TSLIG3C, UBLCP1, SCN1B, GET3,
NUDT19, CTAGE8, OSBPL1A, MEDAG, GLRB, PSME3, DRAP1, CCNI, TECR, EPDR1, SLC38A10, DLD, GABRD, GABRA1, STK39, ATP2B2, AMPD2, RAB6D, RAB7A, TTL, RGL2, CSDE1, MRPS6, HSD17B4, ACYP1,
BZW1, MSRB1, KIF1B, HGSNAT, DERL1, ANK3, OXR1, PCMTD1, CAB39, SYT11, MTX2, PDCD6IP, DDX41, STAU2, EFR3A, ABCD2, ASPH, DLAT, NCAM1, ELP1, RNF13, UQCRB, RB1CC1, PIGQ, TMEM70,
MRPL12, ATP5PB, RAB6A, NKAIN1, CKB, ATP1A3, TGOLN2, CDC42, UQCRFS1P1, ZNF622, HSPA1A, GRSF1
